Organism: Homo sapiens
Source: Enrichr library LINCS L1000 Chem Pert Consensus Sigs
Set type: genes differentially expressed after treatment with a drug or compound
Resource: https://maayanlab.cloud/sigcom-lincs/#/Download

Up-regulated or higher (248):
ACSL5, ACTA2, ACTB, ADD3, ADIRF, AGRN, AKR1C3, ALCAM, ALDH5A1, ALG8, ANGPT1, ANXA10, AP1S1, AP1S2, ARHGEF6, ASAP1, ASPH, ATAD2, ATG3, ATP8B1, AZIN1, B3GALNT1, BAX, BTG3, C1QBP,
C7, CALCA, CALD1, CASP2, CCDC86, CCK, CCL19, CCL20, CCN3, CCNB1, CCND1, CCNG1, CCR7, CCT2, CD1C, CD200, CD44, CD96, CD99, CDKN1B, CFAP298, CHEK1, CLDN18, CLEC4A, CLN5,
CLNS1A, CNBP, COL14A1, COL21A1, COL8A1, COPS5, CTBP2, CTNNB1, CTSE, CTTN, CX3CR1, CXCL8, CYP3A5, CYP4B1, DCBLD2, DDA1, DIAPH2, DIRAS3, DKK1, DMAC2L, DMTF1, DNAJA1, DNAJA2, DNASE1L3, DUOX2,
EDIL3, EDNRB, EIF2S3, EIF5, EIF5A, EMP2, ENPP2, EPAS1, ESD, EXOC5, FKBP5, FLRT3, FMO2, FOLR1, FTO, FYB1, GART, GATA6, GATC, GEM, GPM6B, GPNMB, GRWD1, GSN, GTF2I,
HACD3, HGF, HLA-B, HLF, HMGN1, HNRNPA0, HNRNPF, HNRNPK, HPGD, HSP90AA1, HSPA8, HSPH1, IGFBP2, IKZF1, IL33, IL33R, IL7R, IRAK3, JCHAIN, JPT1, KIF14, KIT, KPNA2, KPNB1, KRT19,
LMCD1, LMO3, LPP, LPXN, LTB, MAMLD1, MARCKSL1, MATN2, MLPH, MYBL1, MYO1B, MYRF, NARS2, NCK2, NDNF, NEBL, NECTIN3, NELL2, NFATC3, NKX2-1, NMB, NOLC1, NOP16, NPIPB3, NPM1,
NQO1, NR2F6, NREP, NRP1, NUTF2, P2RY14, PAK1, PARM1, PDAP1, PEA15, PGC, PIGC, PLEK2, PLS3, PLXNA1, PNN, PON2, PPIF, PPP1R14B, PPP4R3A, PPP5C, PRIM2, PRNP, PTPRM, R3HDM4,
RAB14, RAB23, RAB5C, RAC2, RBBP4, RBM3, RBM39, REEP5, RFC3, RFTN1, RGS4, RIOX2, RPL10, RRS1, SCAF4, SCAMP1, SCGB1A1, SCP2, SCUBE2, SELL, SEMA3C, SERPINA1, SFPQ, SFTPA2, SFTPB,
SFTPC, SFTPD, SGPP1, SLC1A1, SLC25A37, SLC75A1, SMU1, SMYD2, SORD, SRC, SRSF1, SRSF10, SRSF7, STAR, STC2, SUMO3, SYBU, TAF9B, TAGLN2, TENT5A, TFCP2, TFDP1, TFPI2, TFRC, TGFBR2,
TGFBR3, TLR4, TMEM164, TMEM47, TNIK, TOX, TSPAN13, TSPAN8, TSR1, TUBB4B, TUBB6, TYRP1, UBA6, UBE2V2, UPK3B, VASP, VDAC1, WNT5A, XPO7, YWHAB, ZBTB35, ZDHHC6, ZMYND11

Down-regulated or lower (247):
TMEM127, TSPAN5, SLN, FCGR2A, EFNA1, PHLDA1, LY96, MTCL1, DDIT4, WIPI1, FKBP11, TNFSF10, REXO2, VSIG4, IPO13, TNNT1, SMPDL3A, CA12, NBAS, COQ8A, FZD10, COMMD4, CRABP2, RAP1GAP, SAMSN1,
RGS10, NEFH, NNMT, GNB5, EPYC, SYNM, MMP9, CYP1B1, C2, PLA2G2A, STAB1, INSIG1, DNAJC12, COX7A2, WASHC4, FAT2, TST, DUSP5, DHDDS, UGGT1, ACTC1, C5AR1, SFRP4, GNAL, CCL8,
COL9A3, TMEM45A, INHBE, MCOLN1, CKAP4, PPP2R1B, PFKM, BTG2, KIAA0930, FGFBP1, LRBA, FBLN1, SLC1A3, TMEM158, SLPI, MAP7, ZNF532, HPSE, HBD, RND3, TMEM176B, NUCB1, IGFBP5, TLN1, TCF4,
BTBD3, KRT23, LAMP2, S100A9, NDUFAF3, CDC42EP3, ATF3, HMBS, DNAJB9, PLOD2, SERPINE2, CYP2E1, PREB, WASF2, PBX1, SMAD2, SLC2A5, TMSB15A, ADAM9, AZGP1, NANS, SERPINB2, FOXD1, GLCE, HERC5,
LCN2, TARBP1, TLE2, PHYH, GRIA2, F13A1, SLC6A8, PC, ARHGAP32, C1QA, SEC24A, PENK, DUT, TMEM176A, CRYBG1, ECI1, SYNGR3, COBL, CD14, IRF2, TDO2, PELI1, SLC2A10, SIDT2, TSPAN1,
PLBD1, MRPS16, PROM1, GOLM1, CYB5R2, MGLL, ISG20, RABEP2, GM2A, UBR4, DPM3, CDK6, BLVRB, PLEKHB2, ARG1, CEACAM1, ITGAM, PCK1, CRISP3, SEC24D, CTSL, GALNT1, VLDLR, QPRT, CRP,
KAZN, CEACAM8, NDRG1, MB, HLA-DQA1, DNAJC6, PCSK6, PPBP, KIF20A, SH3TC1, TLE4, ANGPTL2, NBL1, ACO2, HYOU1, C1QB, LBP, MBNL2, RRM2, PAN2, RABAC1, AUH, HMGCL, RRBP1, PIN1,
SORBS1, MAN2A1, CCDC88A, INSM1, STK10, CD36, C3AR1, S100P, MYCN, SPRY1, BPI, SEC63, HTATIP2, FBN2, TLK2, ORC1, TIMM9, CLCA2, KANK1, MYO6, CD163, GOLGA4, MS4A4A, S100A8, HBB,
TOP2B, GALNT7, TPD52L2, DLK1, FBXO11, PLEKHO2, MMP2, TBC1D8, NDFIP1, IDH2, MPP1, HECA, LMO2, FUCA1, PHLPP1, IL10RA, TNFRSF21, CYB5R1, CENPU, ALDH8A1, GATM, FBLN2, SFRP1, CLMN, ALDH1A1,
LTF, KIF1B, IGF2BP3, CLU, NPAS2, ADM, DEFA4, CD9, FBXL7, CAST, CKM, SCD, RNASE1, THEMIS2, HMOX1, MEIS1, CAMK2N1, PDE4A, MYO5A, CHN2, SECISBP2L, ANPEP

Set: NPC-15199
